# Aspects Meningeal Lymphatics Ageing GSE104181 1

Organism: Mus musculus
Source: Enrichr library RNAseq Automatic GEO Signatures Mouse
Set type: genes differentially expressed between conditions of a GEO RNA-seq study

Up-regulated or higher (250):
Slc52a3, Hexa, Pik3cg, Phyhd1, Ublcp1, Ctsa, Cpe, Magt1, Slc7a8, Samd4, Mfap4, Best1, Ret, Fam98c, Col6a1, Irak4, Hmgcs2, Thra, Ckmt1, Tagap1, Anxa9, Zfp513, Samd11, Pomt2, Evi2a,
Gng10, Cep43, Slc4a10, Cst3, Hps4, Lrp1, Lsm7, Hpgd, Map4k1, Eif2b3, Zc3hav1l, Sema5a, Fbxl20, Slamf8, Lamtor2, Col6a3, Ndufb3, Fkbp2, Evi2, Pgpep1, Gm15988, Pik3cd, Mmp2, Alkbh7, Arg2,
Vtn, Sertad4, Fam53c, Pgls, Galnt7, Gpr183, Hlcs, Casp8, Olfml2b, Tesk1, Igfbp5, Vash2, Mpp2, St3gal5, Igf2, Atp1b2, Rnf130, Klhl23, Bmal1, Gpatch3, Apoe, Zkscan4, Sspn, Ctsd, Ppp1r3b,
Dock2, Gm15421, Cnot8, Ptprs, Slc16a4, Edem1, Vill, Htra3, Wdr45, Scara5, Slamf9, Rps11-ps2, AC152063.15, Zfp385a, Zswim5, Tsnax, L2hgdh, Prkcd, Rnf139, Cwf19l1, Cd320, Tmed9, Ppm1h, Prrx1, Bcap31,
Nudt11, Igf2r, Rps6ka1, Mvk, Galnt9, Col1a1, Irf5, Ldhb, Glul, Adam22, Cilp2, Angptl4, Adamts3, Vcan, Abhd10, Lst1, Elmo3, Perp, Col12a1, Otulin, Pals2, Sparc, Gm28693, Lum, B4galt1,
Shf, Gm13268, Cyp7b1, Fbrsl1, Dipk1a, Dact1, Fgd2, Them4, Serpinf1, Tent5a, Pramel12, Cgas, Gm17971, Pgcka1, Gprasp1, Stmn3, Mmp23, Fbln1, Mmp13, Cercam, Mamdc4, B130006D01Rik, 5031439G07Rik, Acrbp, Arl14ep,
Pcdh19, Ube2n-ps1, Gal3st4, Dph1, Col5a2, Itgbl1, Adamts12, Dclk1, Pcid2, Gm12266, Tlr12, Pak1, Sfrp4, Gm20605, Slc36a2, Fads2, Zfp583, Pex19, Gm20696, Mrc2, Tsc22d3, Fahd1, Tub, Rbm4, Gm13302,
Gm43106, Pknox2, Olfml3, Ptgr1, Zfp280b, Ankrd61, Il3ra, B4galt4, Dio2, Hemk1, Cpz, Zim1, Col3a1, Kcnab3, Prkar1b, Lypd6, Pygo1, Rlf, Atl2, Tle6, Bnc2, Fmod, Enpep, Neurl1b, Txndc16,
Carmil3, Srgap2, Mapk14, Etv3l, Ptprd, Fbn1, Lrrn1, Gm12057, Unc5c, Lama2, Col5a1, Naga, Zfp456, Tubgcp6, Tnfsfm13, Pcdhgb1, Pdp2, Cdk10, Epha7, Taok3, Polm, Cdon, Cd209g, Postn, Gm45209,
Cadm1, Zfp862-ps, Col1a2, Kcng4, Nlrp1a, Lcat, Slc38a2, Slc38a1, Peg3, Zc4h2, Pi16, Pag1, Gm10600, Pde6d, Naa60, Smarca1, Cinp, Gpr157, Ppp1r7, Fastk, Cct2, Tmem231, Dcaf7, Adra2c, Amd1

Down-regulated or lower (250):
Ifi44, Apol11b, Fosl2, Ece1, Elk3, Sh3tc1, Gbp9, Nr4a3, Cxcl9, Myoc, H2ax, Gm13477, Rgs3, Gvin1, P2ry10, mt-Nd5, Ets1, Gm7582, Ets2, Sox18, Ngf, Flnb, H2-Q6, Wdr53, Trpm6,
Igf1r, Sp140l2, Ppbp, Cdh1, Gm17893, Sorbs2, Gbp5, H2-K1, Mtrnr2l7, Tpd52l2, Tgtp1, Ctdsp2-ps, RP23-325D10.3, Nlrc5, Rhoj, Dnajc6, Pgm1, Gm12848, Iigp1c, Inhbb, Atp6-ps, Aqp1, Prkx, Amigo1, Gm10644,
Gm26566, F8, Srcap, Tns1, Lrrc32, Vwf, C3, Cd200, AC132444.1, Slco2a1, Tnxb, Irf7, Mcam, Ackr2, Usp6nl, Nipa1, Pakap, Ddx60, Abcc9, Cdh5, Dusp3, Thpo, Nrp2, Ube2i, Enpp5,
Lipt1, Btbd8, Irf4, Imp3, AC139131.1, Podxl, Ifi204, Flt4, Fbxl16, Prmt1, Ifi27l2a, Zcchc2, Nr1d2, Lcn2, Oas1a, Ndrg1, Adamts1, Fam43a, Gbp4, Ctu1, Ly6e, Pear1, Ralgds, Actn1, Agfg1,
Ushbp1, Mcoln2, Abcb1a, Rab26, Ccl21e, Inpp5a, Ccl21b, Pcdhgb6, Otub2, Fry, Ptpn18, Shprh, Map3k6, Iigp1, Vgll4, Fgfr1, Duox2, Mindy2, Gm15433, Cyyr1, Raph1, Timp3, Mllt1, Midn, Commd2,
Cd300lg, Lars2, 2810408A11Rik, Irgm2, Pim3, Thy1, Gvin2, Actn4, Plvap, Tcf7l1, Gbp6, Nectin2, Prxl2a, Irgm1, Cic, Mlxip, Ifi203, Pln, Stum, Rsad2, Osmr, H2-Aa, Mmrn1, Tap2, Commd1,
Mroh2a, Ccl21d, H2-Q7, Psmb9, Map4k2, Csprs, Sp100, Hivep1, Pcsk6, Ifitm3, Nos3, Ackr5, H2-Q10, Gm2619, Errfi1, Adamtsl5, Gapdh, Gm15844, Syt15, Samhd1, Ctnna1, Capza1b, Gm9845, Rufy3, H2-D1,
Mki67, Gja5, Pecam1, Serpinb6b, Ifit1bl1, Dnajb5, Irf9, Dock9, Ntn1, Mdh2, Tgtp2, Irf6, Tdo2, Prelp, 2900026A02Rik, Adgrf5, Ppl, Helq, Sema6a, Dll4, Reln, Slc44a1, Trim2, Lyve1, Pold1,
Tox4, Scube2, Ube2d1, Chst15, Serpina3n, Mndal, Zbp1, Ces2g, Ehd2, Cdh4, Xdh, Ifit2, Kcna5, Ca8, Slc43a3, Fndc8, Stat1, Sema3d, Rybp, Sp140, Ctnnb1, Trp53i11, B2m, Ifi213, Msrb3,
Arhgap23, Arid5b, Sanbr, Ccl21a, Kcna2, Gm7609, Enpp2, Gm28900, Clec1b, Spsb1, Sh3gl3, Ptprb, Gnb1, Kdr, Ahnak2, Mrps2, Wiz, Ednrb, Gpihbp1, 9130008F23Rik, Fosl1, Mtbp, Cldn5, Gng11, Tns2

Study: GSE104181
